PHKG1
Homo sapiens, Harmonizome dataset LINCS L1000 CMAP CRISPR Knockout Consensus Signatures

phosphorylase kinase, gamma 1 (muscle). This gene is a member of the Ser/Thr protein kinase family and encodes a protein with one protein kinase domain and two calmodulin-binding domains. This protein is the catalytic member of a 16 subunit protein kinase complex which contains equimolar ratios of 4 subunit types. The complex is a crucial glycogenolytic regulatory enzyme. This gene has two pseudogenes at chromosome 7q11.21 and one at chromosome 11p11.12. Multiple transcript variants encoding different isoforms have been found for this gene. [provided by RefSeq, May 2012] (NCBI Entrez Gene Database, 5260)

Link: https://ncbi.nlm.nih.gov/gene/5260
Set type: gene perturbation
Association: gene-gene associations by differential expression of gene A following perturbation of gene B
Measurement: gene expression by L1000 assay

Increased expression (250):
JCHAIN, CXCL14, IFITM1, LYZ, LTF, TSPAN13, MCOLN1, A2M, APOD, CXCL12, IGFBP2, SNCA, S100A8, IFITM2, IFI6, SERPINF1, FKBP11, NPY1R, GZMK, ISG15, MT1G, RARRES1, IFIT1, DNAJC12, MMP7,
IFITM3, IFI27, VTCN1, MT1E, OLFM4, VAMP1, SRC, CCL19, BLNK, EIF5A, CSF2RB, MARCKSL1, PLGRKT, NFIB, LGALS1, KLRB1, HLA-DQA1, TUBB2A, NRN1, RASGRP1, CLU, CCL5, COL6A2, MT1H, SIRT3,
TPD52, MT1HL1, HPRT1, CD8A, PRF1, GZMA, MT1F, MT1X, IL2RG, GZMB, SELENOP, MZB1, NPRL2, SLC5A6, CFB, IFI44L, SKIC8, SCGB2A2, TAPBP, GGH, IKZF1, CD320, POLE2, KRT5, FRZB,
SNX10, PADI2, LTB, CASP10, SEPTIN6, CLCA1, FGF13, NKG7, DNASE1L3, ADH1B, C1orf115, KLRK1, IFIT5, RFC5, MYBL1, NAT1, IL7R, EIF1AY, BBLN, RPS4Y1, GNAS, AQP9, QDPR, MGP, IL2RB,
GNLY, SELL, POLR2L, CEP15, EFHD1, DCXR, IRF7, PBLD, TSPAN4, PIN1, TIMP1, CHRDL1, PLIN2, MMD, TBX3, QPCT, KDM5D, FCGR3B, RHOB, MELK, AKAP7, NDUFA7, USP18, CILP, TXNDC9,
CD2, POU2AF1, CFD, NR2F2, RNF167, SLC25A15, SLC12A2, SH3BGRL, COMMD8, C1RL, MARCHF2, STEAP1, GPX4, PRKAR2B, SDHAF3, JPT1, PSMB8, CLPX, ELOVL2, HMGCS1, FAM234B, ADIRF, NETO2, TYROBP, EMD,
MBOAT7, NUTF2, NRIP3, FGB, FBLN2, CTSK, PRDX2, NME4, GMDS, FHL1, SIGIRR, SPINK4, CASP7, H2AC6, PFN1, PDCD4, SUB1, MUC2, HCLS1, IDH2, FABP1, CCR5, OAS1, PRKCB, ARRB2,
RELN, ADAMDEC1, CPA3, IL17RB, DLK1, RPL36, LSM2, RAB13, PPBP, ABHD3, TUBA1A, MMP1, ABHD17A, KLHL9, SCAND1, CD3E, PDGFD, CADPS2, RNASE1, KMO, AQP3, ADA, VWA5A, ACAT1, C1S,
ACSM3, CD48, LGALS3BP, PCSK6, G0S2, SLAMF7, SH3BGRL3, DUSP22, MYO5C, SLA, IFI44, MX1, HS3ST2, S100B, PLBD1, OAS2, TSPAN7, TMSB15A, FABP7, EAF2, SPCS3, CD53, RER1, PRKCQ, TMED9,
ETNK1, MRPS11, PROM1, CHKB, SPON2, PDLIM3, TFR2, COG2, COL5A2, RAPGEF5, STOM, AP3S1, PRKACB, SDS, CROCCP2, NTS, DHDDS, ESD, NMU, PCLAF, SLC27A2, ALDH1A1, H1-10, CXCL11, FCGRT

Decreased expression (250):
PLPP3, PODXL, RHOBTB3, NR4A2, SMC1A, PBX3, EMX2, AUTS2, MAST4, FOXD1, DOCK9, PFKFB3, WT1, MSLN, PFKP, TNS3, PLAT, HSPA1A, FOSB, PAEP, BHLHE41, MPPED2, HBEGF, ASCL1, MID1IP1,
ADAM10, LOX, RGCC, GAB2, LARP6, WSB1, CADM1, FLRT2, NPR3, LAMB3, FRS2, AHCYL1, DDR2, MACF1, MEIS2, HAS2, ENC1, RAP2A, NAV2, ANK2, FAM107A, HOXB6, DHRS2, CCNB1, ACSL1,
SFRP4, SLC14A1, GNA13, DNAJB6, HSPA5, CBX1, TP53BP2, SCD5, KRT7, FZD10, CD55, EDNRA, SLC2A1, FOLR1, TBL1X, ITPR1, TGM2, IRS2, MYOF, KLK11, CALB1, AIM2, PPP2R5E, MECOM, PHIP,
DUSP1, LRP12, SCGB2A1, ZFAND5, NOTCH2, FBXO21, SLC7A7, MEIS1, INAVA, BICD1, FRY, TCF21, BMP2, DST, CCDC6, HUWE1, PTN, FZD5, LTBP2, RGS1, MED1, ZBTB38, GPR161, PDZD2, EGR1,
AMOTL2, BCAT1, HERPUD1, KCTD12, TENM4, KCNN3, UBA1, ASXL2, PMAIP1, NUAK1, NDNF, SPTAN1, DTX4, FOSL1, NBPF10, HMGCS2, WWC1, GABRE, MCL1, DCBLD2, NTM, PNN, SCARB2, HAS1, MYRF,
DAPK1, VLDLR, TIMM9, MAP3K2, SON, SLC4A4, HIPK3, HOMER1, COL11A1, PAM, WWC3, PPFIBP1, DCTN4, EIF1AX, KDM6A, SOX17, KLF4, DYRK3, CDC42EP3, MATN2, APOLD1, KMT5B, FHOD3, MUC16, ZFPM2,
TASOR2, ANTXR1, ARHGEF3, CANX, EXOC5, CHST2, MYC, FZD6, VEGFC, C14orf132, EDEM3, FOSL2, E2F2, LOC105375355, RDX, MEG3, PIEZO2, NFE2L2, SPINT1, AGO3, EDIL3, SERPINB4, PSCA, OLFML2A, NCOA3,
UBR5, MET, ST18, DDX17, PLCE1, POGK, F13A1, SYT17, ZNF331, TPPP3, TENM3, GLIPR1, ADAMTS5, CHST11, MYH11, MN1, GBP2, USP9X, CCDC88A, SLC7A11, SEMA6A, MAP4K4, TMEM260, PPP1R15A, KCNN4,
KLF5, GFPT2, TMPRSS4, NACC2, MAP7, NPC1, NNT, PNMA1, PDE10A, SPRY2, SS18, CRISP3, IL6, UBR4, LIF, TRAF3IP2, DDX3X, FGFR1, PPFIA1, ANO1, EGR3, ZFP36, ARHGEF12, VANGL1, GPR88,
EGFR, PPP2CB, TNFRSF10B, WWC2, SNTB1, OPHN1, ACKR3, MPRIP, HNRNPDL, GSK3B, ARHGEF2, TBC1D8B, GPR87, ADNP, PCYOX1, DDX42, SIK1, YTHDF1, TRPC1, SSRP1, ACO2, PLOD2, HAND2-AS1, ADAM28, ZC3H12A
